Organism: Homo sapiens
Source: Harmonizome dataset LINCS L1000 CMAP Signatures of Differentially Expressed Genes for Small Molecules
Set type: small molecule perturbation
Association: gene-small molecule associations by differential expression of gene following small molecule perturbation
Measurement: gene expression by L1000 assay

Increased expression (36):
PGC, CXCL13, NXN, RGS2, WASHC4, SCNN1A, IRS2, FGG, DUSP4, OBSL1, DPYSL3, HYOU1, ME2, DRAM1, CPE, SERPINF1, PCNA, PPIF, SCGB2A1, ZW10, KCTD14, SMCO4, MME, SELENOP, NEDD4L,
STK26, ECHDC3, ACSL3, PCK1, RNASE4, LAMP2, DDIT4, MSLN, CES1, CFD, SCGB1D2

Decreased expression (27):
- 1060P11.3
- APOLD1 (apolipoprotein L domain containing 1)
- BAMBI (BMP and activin membrane bound inhibitor)
- CCT2 (chaperonin containing TCP1 subunit 2)
- CD24 (CD24 molecule)
- CDC20 (cell division cycle 20)
- CXCL2 (C-X-C motif chemokine ligand 2)
- CXCL3 (C-X-C motif chemokine ligand 3)
- CXCL8 (C-X-C motif chemokine ligand 8)
- DUSP5 (dual specificity phosphatase 5)
- FABP4 (fatty acid binding protein 4)
- GNG11 (G protein subunit gamma 11)
- GPM6A (glycoprotein M6A)
- HMOX1 (heme oxygenase 1)
- IFI16 (interferon gamma inducible protein 16)
- LTF (lactotransferrin)
- NTRK2 (neurotrophic receptor tyrosine kinase 2)
- PKIA (cAMP-dependent protein kinase inhibitor alpha)
- PLK1 (polo like kinase 1)
- PODXL (podocalyxin like)
- PPBP (pro-platelet basic protein)
- PTGS2 (prostaglandin-endoperoxide synthase 2)
- RBM34 (RNA binding motif protein 34)
- RGS4 (regulator of G protein signaling 4)
- THBD (thrombomodulin)
- TMOD1 (tropomodulin 1)
- TSPAN12 (tetraspanin 12)

Set: BRD-K87737963_CYT387_SKBR3_24_h_3.33_um
